# SLC39A11

Organism: Homo sapiens
Source: Harmonizome dataset LINCS L1000 CMAP CRISPR Knockout Consensus Signatures
Set type: gene perturbation
Association: gene-gene associations by differential expression of gene A following perturbation of gene B
Measurement: gene expression by L1000 assay

solute carrier family 39, member 11.  (NCBI Entrez Gene Database, 201266)

Increased expression (250):
LYZ, SNCA, ALOX5, LCN2, LTF, S100A8, SELL, S100A9, CEMIP, SRGN, TIMM22, HBD, NIBAN1, CHI3L1, ZBTB18, MNDA, MAL, UCHL1, NTS, LST1, GCA, MPP1, IL7R, S100A12, IDH2,
DDX11, GMPR, H1-0, FAM171A1, RPS4Y1, ANPEP, CD2, HBB, RNASE6, DEFB1, DCXR, STEAP1, SIRT3, LGALS13, NAV3, PF4, RGS4, PPBP, ASNS, CLDN10, KLK6, MS4A3, MYBPC1, NPY, LGALS3,
PDZK1IP1, ALDH2, FAR2, TAL1, THYN1, ACP3, GYPC, TMEM14B, TARP, NEBL, CSRP3, C1orf54, NQO1, PITX3, PRKAR2B, MT1E, SLC4A1, OLFM4, CXCL12, IL2RG, ICAM2, TM9SF3, MT1HL1, CDH2, GLOD4,
TYRP1, TUBB2A, CSF2RB, CLEC4A, EVI2A, ALOX5AP, AIF1, ABHD10, RCAN1, KLK10, GLUD1, PPP3CB, PCYOX1L, PIP5K1B, MYB, AKR7A3, MT1F, TST, AKT3, GIMAP4, AGT, CETN2, TSNAX, AKR7A2, ANXA1,
RPL36, DDIT4, MICU1, LAGE3, CST3, MUC5AC, CCNB2, H2AC25, RPS17, PLGRKT, MAMLD1, NME4, MT1H, LTBP1, COX15, MARCHF8, RNASE2, LY86, ATF3, GPR183, SKIC8, SPARC, FPR1, CFI, BLVRB,
EIF4EBP1, FCER1A, CSGALNACT1, GLB1L2, TXNDC9, GPX1, DOK5, FABP7, MME, NIPSNAP2, ERLIN2, VCAN, IGFBP5, SLC4A4, BAMBI, FCGR3B, CD48, BIRC5, PSMB9, FOS, PADI2, PSAT1, COX7A2L, STK38L, LXN,
MDFIC, ALAS2, GOLGA7, COX5B, PI3, MT1G, CYBRD1, NQO2, SPCS3, SMS, TM6SF1, CLC, GSTO1, MAP2K5, HAX1, CD300A, BBOX1, DIRAS3, UBB, EPHB2, NCAPD3, IFT52, GJA1, RGS10, CSTA,
TNNT1, CD69, TEK, TMOD1, DHCR24, AKAP7, RPS6KA2, PPM1H, MT2A, ORC4, NDRG2, TTLL1, SLC30A9, ERGIC3, GATM, ASH2L, SLC15A2, RUBCNL, ADD3, PRKAG1, EAPP, CUEDC2, SMCO4, RPA2, ECI2,
NDUFB5, PCP4, P3H2, TCEAL1, NFE2, HSPB7, FOXJ2, EIF1AY, RHOBTB1, PSME1, LACTB2, TNKS2, CYBB, CD200, CAPG, LILRA2, DLK1, AK5, ADI1, BCL2A1, PDCD4, IFT46, ZFP36L2, RNASE3, HAUS4,
LRRC17, ZDHHC6, GUCY2C, HMBS, CYP1B1, RALB, GPX2, MYO1C, BST1, RPA3, TSPO, VSNL1, RPS5, LY96, NIPSNAP1, ECHS1, IFIT5, PRKCA, SMARCD3, YIPF1, PHYH, TADA2A, NTAQ1, SMAGP, COL5A2

Decreased expression (249):
MAP7, FABP4, CD40, POLG2, NVL, NFATC3, SLC39A8, AMDHD2, ACKR3, STK10, USP7, PNN, KLF5, FNDC3B, MYO1B, PALLD, MGLL, NEAT1, XIC, NBPF10, ITGA6, CLEC2B, KRT17, RFTN1, KRT14,
BRD2, TIMP3, LAMB3, ZC3HAV1, SOX4, NAA15, WASL, OSR2, MBL2, DSP, TENT5A, CHD4, PODXL, SCGB2A2, EIF4G1, SLC20A1, L1CAM, AGR2, CAV1, GCH1, LPCAT1, SNAI2, JMJD6, REEP1, IGF2BP3,
PPFIA1, ADH1B, TPD52, SLC38A1, ANKRD11, DNAJA1, CCND1, TFPI2, ESF1, RGS5, DCLK1, DDX3X, ADCY9, RBM34, COMP, PLPP3, RGS16, ACTN4, PERP, KRT7, GNA11, LRRFIP1, ANGPT2, CALD1, ABCG1,
BRD4, LPP, OSBPL10, MYH11, GPR87, PON3, EZR, SOWAHC, AEBP1, H1-2, MSX1, IGF2R, LAMB1, PUM1, HOXC6, SLIT2, FBLN2, GNAS, MECOM, UGT2B17, MFAP4, GSTA1, NFKBIA, ADGRF5, RBPMS,
MAGEA3, SWAP70, STK26, MCM2, AQP3, MFAP5, S100A2, CSNK1A1, HMOX1, GUSBP3, SDC2, GOLGA8A, HSPB8, PDE10A, HSPH1, WSB1, CHGB, GPX3, DKFZP586I1420, COL6A2, LITAF, KLF13, COL16A1, RCAN2, KLF6,
DNMT1, TRIO, KDM6A, SKIC2, IRS1, AGAP1, FAM120A, EIF5B, ADGRG2, H2BC5, KLF9, EIF2S3, HSPA1A, PWP2, MAGEA4, ZBTB35, HNRNPDL, PLXNA2, C1orf56, CXADR, ESR1, NCOR2, GPR88, COL7A1, PDZD2,
MYC, ZNF331, SERPINB5, CST1, CYP26B1, LY6E, SPAG9, EFNA1, HSP90AA1, CES3, PTK2, ZNF224, KRT8, PMP22, ISG15, NPIPB3, ECPAS, COL4A2, KIF5B, HK2, TOX3, PLEKHM1, RBPJ, DDX39A, USP47,
DUSP7, GCG, DNAJC2, MEST, DYNC1LI2, UXT, SENP6, TPP2, RET, MFAP2, HSPA2, LIPG, DUSP4, PKD1P1, PNISR, ZNF165, TNFRSF21, GAL, MYO1E, ITSN2, DNMT3A, GOLGA8H, CD14, MYO6, RUNX1T1,
AIM2, MAFB, NCOA3, SIK1, TASOR2, SLC39A6, FNBP4, RAP2A, PHIP, IFI27, PCSK5, ST3GAL1, RPS6KB1, PPL, CREB1, TAF9, PTCH1, SF3B2, TXLNA, NELL2, CACNA2D2, HELZ, LAMA2, LONP2, KRT19,
FIP1L1, ZBTB38, CDCP1, CTSK, CTSZ, CBX1, BAZ2A, MAGEA12, CTSL, TSPAN13, PKP2, CASP10, FRZB, PIEZO2, PAX5, RETREG1, GAS6, PFKL, LUC7L, CCNA2, STC1, GSN, MFHAS1, IGSF3

Link: https://ncbi.nlm.nih.gov/gene/201266
